# MRFAP1

Organism: Homo sapiens
Source: Harmonizome dataset CM4AI KOLF21J CRISPRi Gene Perturbation Atlas
Set type: gene perturbation
Association: gene-gene perturbation associations by differential expression of gene A following perturbation of gene B
Measurement: gene expression by RNA-seq

Morf4 family associated protein 1. This gene encodes an intracellular protein that interacts with members of the MORF4/MRG (mortality factor on chromosome 4/MORF4 related gene) family and the tumor suppressor Rb (retinoblastoma protein.) The protein may play a role in senescence, cell growth and immortalization. Alternative splicing results in multiple transcript variants. [provided by RefSeq, Jan 2013] (NCBI Entrez Gene Database, 93621)

Increased expression (259):
NTRK1, CTRL, IL22RA2, SPINK4, PRELP, BTC, GLYAT, HYAL4, MUC5B, OR2J3, PDE7B, OLIG2, RXFP2, COLEC10, PLVAP, GJA3, SIX6, FAM90A26, CD274, CD6, PDE6A, NYAP2, MAP3K7CL, SLC5A1, EGFR,
GPR21, GPR20, BFSP2, ATOH8, MYO16, LGALS4, GRP, CSNK2A3, MPP4, GPAT2, FAM9C, TP53INP2, BSDC1, LONRF3, CRH, ARSF, TRIM74, TRIM77, SLC39A2, C11orf87, TRPV5, ADAMTSL5, ADAMTSL2, OR13C3, DEFB124,
EDDM3B, CNDP1, PDILT, DRC5, CYRIA, ROPN1L, FMOD, TBC1D3L, WDR64, ASB9, TTR, TSPAN8, GATA3, ACE2, ZNF683, GGTA1, KASH5, OR56B2, TEX53, WASL-DT, REELD1, MDFIC2, H3C13, IHO1, TEX13C,
CMKLR2, DUSP29, ELOA2, FAM217A, PGLYRP2, TNFRSF17, EDAR, SNX20, RHOXF2, PCDHA3, KRABD1, NKX3-2, LBHD1, RAET1G, USH1G, ARHGDIB, ANXA10, FAM178B, NR0B1, MS4A13, S100G, CCR8, EXOC3L4, C1QL3, MIA,
BHLHA9, TFEB, NHLRC4, C1orf162, SLC22A14, ANKRD2, MC5R, FIGLA, IL12B, HCAR1, CTSE, DLX3, OR9Q1, TPPP3, IL17REL, FAM25G, ABCA10, PTCRA, CHAD, ZFHX3, GCM2, LRRC74A, CHRM4, FUT3, PSORS1C1,
PSG8, CH25H, RBM24, NIM1K, ALDH3B2, CAGE1, TBX1, IMPG1, MOBP, TEKT5, CHI3L2, PATE4, IGF2, SERINC4, GOLGA6D, OXGR1, KCNA6, EDN3, ZNF541, CLDN34, FGR, SERPINB11, ITGA10, GML, PRPH,
FOXP3, SPINT4, VMO1, WFDC13, TM4SF19, LANCL3, ORMDL1, CNGB1, LPA, CD34, EVI2A, ASCL1, WNT10B, CLEC2A, CDCP2, FOXB2, ASCL5, HPGDS, ERAP2, IL33, DEFB135, OR13G1, CD177, HTR4, LMNA,
RAD51AP2, RLIM, PFKFB1, VCX, SEMA3G, MGAM, CNTN2, SAC3D1, EED, KCTD3, EMC9, SERP1, KCNIP2, RBM25, PABPN1, ANKRD30BL, GFY, MRPS33, GPRIN1, DGUOK, UBL3, IFT80, CMSS1, DPRX, SOD3,
CMC4, CCN1, C1orf122, NPY, FLNC, ARHGEF11, TRIM36, ZNF43, F5, COL15A1, LDLR, TAFA3, SPATA31H1, BTG4, GPR161, DNAJC17, ZNF319, PAIP1, CHMP1B, SGCZ, ZKSCAN3, PRDX2, OSBPL10, AGPAT5, COA3,
SPAG9, CDC7, ANXA4, SNRNP27, SEC14L6, SKA3, KDM6A, COP1, CPOX, ZDHHC3, TEX9, SFPQ, ARHGDIG, TBK1, ACOT9, GGH, CASTOR2, MEP1B, CDO1, GARS1, PDLIM4, PPWD1, PRIM1, KIF25, ATP5PF,
DMGDH, TANC2, AXL, POMP, VAV3, UBP1, MTHFD1, TTC1, CRYAB

Decreased expression (114):
- ARHGAP36 (Rho GTPase activating protein 36)
- NFILZ (NFIL3 like basic leucine zipper)
- MRFAP1 (Morf4 family associated protein 1)
- HCN2 (hyperpolarization activated cyclic nucleotide gated potassium and sodium channel 2)
- ANKRD33 (ankyrin repeat domain 33)
- CEP295NL (CEP295 N-terminal like)
- MAPK15 (mitogen-activated protein kinase 15)
- VCX3B (variable charge X-linked 3B)
- DUSP26 (dual specificity phosphatase 26)
- CCL25 (C-C motif chemokine ligand 25)
- TTLL10 (tubulin tyrosine ligase like 10)
- CXCR5 (C-X-C motif chemokine receptor 5)
- CPSF4L (cleavage and polyadenylation specific factor 4 like)
- BTF3 (basic transcription factor 3)
- TBX20 (T-box transcription factor 20)
- CELF3 (CUGBP Elav-like family member 3)
- ZNF185 (zinc finger protein 185 with LIM domain)
- ZNF584 (zinc finger protein 584)
- SCARA5 (scavenger receptor class A member 5)
- LOC390937
- NPIPA7 (nuclear pore complex interacting protein family member A7)
- SLC37A2 (solute carrier family 37 member 2)
- HLA-DPA1 (major histocompatibility complex, class II, DP alpha 1)
- ABCA2 (ATP binding cassette subfamily A member 2)
- POLE2 (DNA polymerase epsilon 2, accessory subunit)
- MPRIP (myosin phosphatase Rho interacting protein)
- MYOZ1 (myozenin 1)
- HSPA1L (heat shock protein family A (Hsp70) member 1 like)
- EPO (erythropoietin)
- DCLK3 (doublecortin like kinase 3)
- CD247 (CD247 molecule)
- NKAPD1 (NKAP domain containing 1)
- MLANA (melan-A)
- PSMG4 (proteasome assembly chaperone 4)
- SERPINA5 (serpin family A member 5)
- GOLGA8R (golgin A8 family member R)
- LMNTD1 (lamin tail domain containing 1)
- ZNF624 (zinc finger protein 624)
- GOLGA6A (golgin A6 family member A)
- KLF4 (KLF transcription factor 4)
- SPATA6 (spermatogenesis associated 6)
- EFCAB7 (EF-hand calcium binding domain 7)
- CTNND2 (catenin delta 2)
- FDXACB1 (ferredoxin-fold anticodon binding domain containing 1)
- LY6E (lymphocyte antigen 6 family member E)
- GNG2 (G protein subunit gamma 2)
- TIMP1 (TIMP metallopeptidase inhibitor 1)
- RALA (RAS like proto-oncogene A)
- CNTN4 (contactin 4)
- MRPL9 (mitochondrial ribosomal protein L9)
- PPP3CC (protein phosphatase 3 catalytic subunit gamma)
- FAM171A1 (family with sequence similarity 171 member A1)
- GLT8D2 (glycosyltransferase 8 domain containing 2)
- ANGEL1 (angel homolog 1)
- NOSIP (nitric oxide synthase interacting protein)
- NHLH1 (nescient helix-loop-helix 1)
- EIF4ENIF1 (eukaryotic translation initiation factor 4E nuclear import factor 1)
- ARK2N (arkadia (RNF111) N-terminal like PKA signaling regulator 2N)
- COG6 (component of oligomeric golgi complex 6)
- CDCA4 (cell division cycle associated 4)
- UNC5B (unc-5 netrin receptor B)
- SND1 (staphylococcal nuclease and tudor domain containing 1)
- PIRT (phosphoinositide interacting regulator of transient receptor potential channels)
- ARRDC4 (arrestin domain containing 4)
- PRPH2 (peripherin 2)
- LIN54 (lin-54 DREAM MuvB core complex component)
- MORF4L1 (mortality factor 4 like 1)
- KAT5 (lysine acetyltransferase 5)
- GTF2H2 (general transcription factor IIH subunit 2)
- MAPKAPK2 (MAPK activated protein kinase 2)
- H2BC13 (H2B clustered histone 13)
- KLHL27 (kelch like family member 27)
- COMMD7 (COMM domain containing 7)
- ZBTB49 (zinc finger and BTB domain containing 49)
- WDFY1 (WD repeat and FYVE domain containing 1)
- PLXND1 (plexin D1)
- ARHGEF12 (Rho guanine nucleotide exchange factor 12)
- KRT18 (keratin 18)
- MSMO1 (methylsterol monooxygenase 1)
- EVL (Enah/Vasp-like)
- MAP9 (microtubule associated protein 9)
- ID1 (inhibitor of DNA binding 1)
- TIGD1 (tigger transposable element derived 1)
- CHPF (chondroitin polymerizing factor)
- RINT1 (RAD50 interactor 1)
- KLHL36 (kelch like family member 36)
- TBC1D19 (TBC1 domain family member 19)
- TRIM26 (tripartite motif containing 26)
- IRAK1BP1 (interleukin 1 receptor associated kinase 1 binding protein 1)
- CALHM6 (calcium homeostasis modulator family member 6)
- CCKBR (cholecystokinin B receptor)
- FAM227B (family with sequence similarity 227 member B)
- ITCH (itchy E3 ubiquitin protein ligase)
- RTN1 (reticulon 1)
- EPM2AIP1 (EPM2A interacting protein 1)
- SLCO5A1 (solute carrier organic anion transporter family member 5A1)
- KHDRBS3 (KH RNA binding domain containing, signal transduction associated 3)
- LEPR (leptin receptor)
- TEPSIN (TEPSIN adaptor related protein complex 4 accessory protein)
- ITLN2 (intelectin 2)
- FGD3 (FYVE, RhoGEF and PH domain containing 3)
- ZNF696 (zinc finger protein 696)
- CACNG6 (calcium voltage-gated channel auxiliary subunit gamma 6)
- NAGA (alpha-N-acetylgalactosaminidase)
- PLA2G4B (phospholipase A2 group IVB)
- MCM3 (minichromosome maintenance complex component 3)
- ST6GAL2 (ST6 beta-galactoside alpha-2,6-sialyltransferase 2)
- CAMSAP1 (calmodulin regulated spectrin associated protein 1)
- CHODL (chondrolectin)
- DUS4L (dihydrouridine synthase 4 like)
- CNMD (chondromodulin)
- ALDH16A1 (aldehyde dehydrogenase 16 family member A1)
- EFCAB14 (EF-hand calcium binding domain 14)
- KHDC4 (KH domain containing 4, pre-mRNA splicing factor)
